Organism: Homo sapiens
Source: Harmonizome dataset Tahoe Therapeutics Tahoe 100M Perturbation Atlas
Set type: drug perturbation
Association: gene-drug perturbation associations by differential expression of gene following drug perturbation
Measurement: gene expression by RNA-seq

Increased expression (100):
- TMSB4X (thymosin beta 4 X-linked)
- THBS1 (thrombospondin 1)
- CALR (calreticulin)
- COL11A1 (collagen type XI alpha 1 chain)
- IMMP2L (inner mitochondrial membrane peptidase subunit 2)
- SUPT5H (SPT5 homolog, DSIF elongation factor subunit)
- PTMA (prothymosin alpha)
- EEF2 (eukaryotic translation elongation factor 2)
- HNRNPA2B1 (heterogeneous nuclear ribonucleoprotein A2/B1)
- HSP90AA1 (heat shock protein 90 alpha family class A member 1)
- SRRM2 (serine/arginine repetitive matrix 2)
- ACTG1 (actin gamma 1)
- MYH9 (myosin heavy chain 9)
- APP (amyloid beta precursor protein)
- COL3A1 (collagen type III alpha 1 chain)
- COL5A2 (collagen type V alpha 2 chain)
- PRPF8 (pre-mRNA processing factor 8)
- CTNNA2 (catenin alpha 2)
- FLNA (filamin A)
- ZEB2 (zinc finger E-box binding homeobox 2)
- GSE1 (Gse1 coiled-coil protein)
- HSP90AB1 (heat shock protein 90 alpha family class B member 1)
- NTM (neurotrimin)
- CCN2 (cellular communication network factor 2)
- SPTBN1 (spectrin beta, non-erythrocytic 1)
- RFPL4B (ret finger protein like 4B)
- SPAG9 (sperm associated antigen 9)
- PCLO (piccolo presynaptic cytomatrix protein)
- ANXA2 (annexin A2)
- GALNTL6 (polypeptide N-acetylgalactosaminyltransferase like 6)
- NPM1 (nucleophosmin 1)
- ZC3HAV1 (zinc finger CCCH-type containing, antiviral 1)
- TPM3 (tropomyosin 3)
- MACF1 (microtubule actin crosslinking factor 1)
- NFE2L1 (NFE2 like bZIP transcription factor 1)
- UPP1 (uridine phosphorylase 1)
- HNRNPA3 (heterogeneous nuclear ribonucleoprotein A3)
- YWHAZ (tyrosine 3-monooxygenase/tryptophan 5-monooxygenase activation protein zeta)
- MAPRE1 (microtubule associated protein RP/EB family member 1)
- PCDH9 (protocadherin 9)
- DNAJC5 (DnaJ heat shock protein family (Hsp40) member C5)
- B2M (beta-2-microglobulin)
- SLC38A2 (solute carrier family 38 member 2)
- SLC5A3 (solute carrier family 5 member 3)
- SAMD4A (sterile alpha motif domain containing 4A)
- HSPA8 (heat shock protein family A (Hsp70) member 8)
- SFTPA2 (surfactant protein A2)
- FTH1 (ferritin heavy chain 1)
- SF3A1 (splicing factor 3a subunit 1)
- HNRNPUL1 (heterogeneous nuclear ribonucleoprotein U like 1)
- RPL3 (ribosomal protein L3)
- PRELID2 (PRELI domain containing 2)
- PAK4 (p21 (RAC1) activated kinase 4)
- HCN1 (hyperpolarization activated cyclic nucleotide gated potassium channel 1)
- HSPA9 (heat shock protein family A (Hsp70) member 9)
- TTC28 (tetratricopeptide repeat domain 28)
- TMED9 (transmembrane p24 trafficking protein 9)
- RPN1 (ribophorin I)
- SEMA3E (semaphorin 3E)
- EIF4H (eukaryotic translation initiation factor 4H)
- SF3B1 (splicing factor 3b subunit 1)
- RALY (RALY heterogeneous nuclear ribonucleoprotein)
- DOCK5 (dedicator of cytokinesis 5)
- FN1 (fibronectin 1)
- SSR1 (signal sequence receptor subunit 1)
- MB21D2 (Mab-21 domain containing 2)
- HNRNPU (heterogeneous nuclear ribonucleoprotein U)
- COTL1 (coactosin like F-actin binding protein 1)
- PPP1R15A (protein phosphatase 1 regulatory subunit 15A)
- MYL6 (myosin light chain 6)
- EIF4B (eukaryotic translation initiation factor 4B)
- MCL1 (MCL1 apoptosis regulator, BCL2 family member)
- TENM2 (teneurin transmembrane protein 2)
- IGF1R (insulin like growth factor 1 receptor)
- SEMA3C (semaphorin 3C)
- HNRNPL (heterogeneous nuclear ribonucleoprotein L)
- B4GALT5 (beta-1,4-galactosyltransferase 5)
- HMGCS1 (3-hydroxy-3-methylglutaryl-CoA synthase 1)
- STMN1 (stathmin 1)
- ADGRV1 (adhesion G protein-coupled receptor V1)
- DNMBP (dynamin binding protein)
- SPAG5 (sperm associated antigen 5)
- DDX5 (DEAD-box helicase 5)
- AHNAK (AHNAK nucleoprotein)
- PCDH7 (protocadherin 7)
- KIF5B (kinesin family member 5B)
- RPL7A (ribosomal protein L7a)
- RPL4 (ribosomal protein L4)
- ANXA1 (annexin A1)
- ZC3H13 (zinc finger CCCH-type containing 13)
- KCNQ5 (potassium voltage-gated channel subfamily Q member 5)
- SGCE (sarcoglycan epsilon)
- SNRNP200 (small nuclear ribonucleoprotein U5 subunit 200)
- TPM4 (tropomyosin 4)
- CNN3 (calponin 3)
- CCNL1 (cyclin L1)
- RAD21 (RAD21 cohesin complex component)
- SMG1 (SMG1 nonsense mediated mRNA decay associated PI3K related kinase)
- MAP7D1 (MAP7 domain containing 1)
- IVNS1ABP (influenza virus NS1A binding protein)

Decreased expression (100):
GAPDH, TSC22D2, PFN1, PHIP, G2E3, HSP90B1, RPLP1, STRN3, MED13L, RPS6, PGAP1, RPLP0, SRP54, ZFAND3, PUM1, BMPR2, CKAP2, PABPC1, ELF2, FBXO11, RYBP, ATP5F1B, MARCKS, CENPF, TUBA1B,
ZNF292, DENND4C, HSPA5, MTF2, AP3B1, KDM5B, HP1BP3, PEG10, NOP58, NIPBL, RALGAPA1, HMGB1, CITED2, DYRK1A, RPS8, CSE1L, NAP1L1, PDIA3, GOLGA4, PRTG, ZFPM2, RERE, ARID4B, TMBIM6, NFIA,
RPS2, XPO1, PRKD1, PSMD14, ERO1A, RBM39, CCDC88A, GPBP1, JMJD1C, STAG2, SEPTIN7, NBEAL1, ARID1B, POTEF, ARHGAP15, PARD3B, CTNNB1, RTN3, UACA, RPL23, TOR1AIP2, BRWD1, RPL34, ZC3H15, RDX,
LMAN1, MAP3K2, HMGB2, VDAC1, MEIS2, VCL, SLC2A3, ASH1L, RPS20, MAP1LC3B, USP14, UBB, ASTN2, ERBIN, RPS14, FOXP2, PGK1, UBE2K, SHROOM3, ACSL3, LDHA, TOP2A, NUP155, SNX6, OSBPL8

Set: Delamanid_NCI-H661
Delamanid perturbation in NCI-H661 cell line (Tahoe Therapeutics)
